Organism: Homo sapiens
Source: Harmonizome dataset LINCS L1000 CMAP Chemical Perturbation Consensus Signatures
Set type: small molecule perturbation
Association: gene-small molecule associations by differential expression of gene following small molecule perturbation
Measurement: gene expression by L1000 assay

Increased expression (232):
LYPD3, RPS4X, PDS5B, INTS3, PPP3CA, RPS27A, CSTA, FZD7, GRWD1, TRDMT1, PPP4R3B, LIPF, RAD52, CASD1, SEPHS1, GKN1, ADGRA3, RPS13, ABCA11P, ANAPC13, NXN, NAA50, ZNF518A, LINC00472, NT5C2,
TRPC1, TCL1A, SYTL2, CPLANE1, MOK, CCT4, CPVL, RPS27, GPN1, RPS3A, ZNF334, ZNF236, CLDN8, MED27, SRF, FABP5, ZNF37BP, SATB2, MGAM, PREB, CUX2, CDC42SE1, SLC12A1, ZFX, SOCS5,
FOXC1, NEK4, TSPYL4, SIDT1, EIPR1, ZNF43, RANBP1, KRT10, KIF5C, SLC15A2, TBC1D1, PRELID3A, OMD, ERCC8, DCAF17, MEPE, EIF3F, CCNB1IP1, SLC12A5, NRAS, ARHGAP12, KYNU, DUS4L, DGUOK, ZNF107,
UGGT2, ACTR2, OPRK1, CDK2AP1, RRAGA, CIAO1, SFMBT1, CROT, RPL30, GLIPR1, IL4R, H2AJ, FGFR3, CCNT2, SRSF3, TREM1, EGFL7, SNX16, PTGES, LIN7A, ZKSCAN7, GTPBP4, JUN, H1-0, TPM4,
TEX11, ZNF280D, CHKA, FAM171A1, LGALS2, PSCA, SMAD4, STAG3, ZNF93, TMEM267, EYA2, CLEC4A, MAPK6, MLLT10, GRTP1, CTNNBIP1, PFKFB2, GAST, CAPG, GUF1, TRMT9B, ATP4B, CREB1, ATP4A, FGR,
GMDS, VANGL1, DGKI, TSPYL5, THNSL1, CCDC92, CHCHD2, RPL23AP7, RPL9, CDH18, ARPC5, EHF, HPS4, FAM216A, PAK1IP1, IL17A, SUV39H2, SVIL, ANKRD26, RCOR3, YRDC, EOGT, SLC25A13, ZNF117, ATP2C1,
CLCN1, PRPF39, LRRC1, GALNT3, UBE2E3, AP1AR, SOX15, NOTCH2, PGGT1B, LY6D, IPO5, PYGO1, KIN, RRP12, RFX1, NIT1, WDR1, PUS1, CSF2RA, TTC33, CKAP4, WTAP, FZD3, TSPAN4, CRIP1,
FGF21, ATRAID, C9orf40, HTR7, COL4A6, PCDHB3, WRN, LILRA2, MED7, CHMP6, ASMT, OGFRL1, STK24, DHPS, CD74, BTBD2, ZNF804A, RPL24, ENTR1, DCK, BMPR1B, STAM2, MICAL2, LRIG2, GNL3,
TMEM127, HDAC2, RRP15, OGFOD2, ROR1, TMEM268, FHIT, PPP2CB, MRPS14, EMC8, P2RY2, TMEM38B, ERBB4, ZNF248, PGC, CYP20A1, KDELR3, ETFA, CCL1, MUC5AC, HDDC2, ZNF292, CYP2R1, DENND1A, ATXN10,
CBLIF, TIMM8B, GNG7, PEX19, PUS7L, ZNF593, HIKESHI

Decreased expression (271):
ITGA9, HTATSF1, CLEC1B, PIK3C2B, PSG4, DNAH2, BRD2, WBP4, F2RL3, OR2S2, INHBC, MAPK13, SDHAP1, LIMS3, TBC1D2B, CCL2, LIMS1, TAAR5, INO80D, AMMECR1, ETV5, GUSB, CKAP5, GRAP2, NCALD,
KIAA0040, IK, CFI, TRPC6, FILIP1L, CENPF, WNK1, USP14, PSG7, SLC46A3, QPRT, SDHA, ZNF451, F2RL2, TCP10L, NKAIN1, FETUB, SMCP, CDC25B, NTNG1, C7, TAS2R13, PGRMC1, MMP10, WRNIP1,
C6, MGLL, INCENP, CETP, GALNT6, LYVE1, TMEM140, ZW10, SLC12A7, TCF7, PSG9, CPSF6, GRM4, MED1, CHODL, CD46, TBC1D29P, BRD7, EPS8, CEACAM21, GRPR, CHD2, ERBB3, PCDHA3, DCSTAMP,
MPL, AIFM1, TEX28, DUSP14, PGBD5, SPRY4, FRMPD1, EBI3, LGALS13, ANGPTL2, CNR2, CD81, TRIM26, CENPE, MXD3, DPP4, COLEC11, NTS, LAMA3, FAXDC2, CEP250, PYHIN1, SLC19A3, LUZP4, ADCYAP1,
GRIN2A, NAP1L1, CD6, PPIG, REN, RPS6KA1, MARK3, ABCA3, CHD4, ABCB4, BRD8, ATP6AP2, NEK2, PANX1, TMEM176B, ITIH5, CCR4, SFTPB, IL17RA, HOXD1, OCM2, ADAMTS12, LAMP3, EDC4, GOLGA2P5,
PSG1, LAMA2, PRG4, CCL22, LINC00574, TSHZ2, TROAP, PTDSS1, CLEC4M, MAP4K1, ASF1B, BCHE, RNF122, SLC6A20, LGALS14, HFE, RBM10, SIRT2, SNED1, ANK1, GDF10, PELI1, TMPO, SIGLEC1, HOXC6,
CPM, SEC62, PLAAT3, MED13, GADD45B, SEMA3A, VPS4B, TRIM10, SEC24C, ARAF, ENGASE, FGF23, TPX2, TUBB1, OR10H3, LONP2, RANBP10, WT1-AS, KPNA2, OR2C1, CCDC28A, MYDGF, CDH17, DAB2, RAPGEF5,
SLC34A2, DNAI1, IGFBP5, PRG3, ACO2, TNIP2, CABP5, UCP2, ICMT, IFIT3, SDC3, GIMAP5, KIFC1, SUZ12, SHBG, KATNA1, F2R, OR3A3, PLCG1, DYNC1LI2, ANKHD1, DENND2D, BTN1A1, ASCL3, NYX,
SLC10A1, CDK12, EMC7, TMEM53, DDR2, SPP2, TAAR2, PLA1A, SFTPC, LGALS9, BSDC1, CUTA, CD248, ZNF611, FCN3, PDE1C, C8B, MGP, TERF2IP, ZFC3H1, CLN8, TBXA2R, FGF4, ICOSLG, MAGED2,
ATG9A, SNX19, PRORP, PCDHGB6, DRD2, PPME1, NOX1, HSPB3, OR1D2, GSTK1, ANAPC5, TRIM21, SDF2, RIMBP2, GLG1, FBXO21, ATP10B, PPP2R1B, CEP57, BCL9, TMEM176A, ANKRD11, FNBP4, KIF3B, OR7A5,
VPS39, SRSF4, AMHR2, PCDH11X, ILKAP, CYP2B6, MYL4, IL20RA, LRTM1, ELAC2, BTG4, OR10J1, MC5R, SYF2, FYN, FSCN3, PAFAH2, EFNA1, NRXN3, SYT13, PTGS1

Gene list: BRD-K07667635
